Genes Down-Regulated In Influence Of Hdac4 Reduction On Expression In 9 Wk WT Mice GSE38218
Mus musculus, Enrichr library HDSigDB Mouse 2021

Study: GSE38218
Set type: gene signatures collected for Huntington's disease research
Resource: https://www.hdinhd.org/

Genes (45):
Abcb10, Aqp11, Aqp3, Asb1, Bhlhe22, C1ql3, Cd200, Chl1, Csf2rb2, Dnah9, Epha6, Fam204a, Hdac4, Il2rg, Kctd4, Kif1a, Lcp2, Lypd4, Mettl27, Mgst2, Mycl, Pcca, Pcdh19, Pcnp, Plbd1,
Prdm8, Ptprk, Ptpru, Rab43, Rcvrn, Rnase10, Slc2a3, Slc7a14, Slit1, Smtnl1, Spaar, Spata3, Sprn, Stk25, Syt13, Tenm2, Trim42, Upk1b, Upp1, Usp40
